Organism: Mus musculus
Source: Enrichr library Gene Perturbations from GEO
Set type: genes differentially expressed after knockdown, knockout, mutation or overexpression of the named gene
Resource: http://www.ncbi.nlm.nih.gov/geo/

Up-regulated or higher (295):
2610042L04Rik, Aars1, Acta1, Actc1, Ago2, Ahcyl1, Akap12, Akirin2, Alas1, Anapc11, Anln, Anp32b, Aprt, Arhgdia, Arhgdib, Arpc2, Asns, Atf4, Atp5f1a, Atp5f1c, Atp5po, Atp6v0d1, Atp6v0e2, Atp6v1a, Atp6v1b2,
Atp6v1d, B2m, BC037034, Bhlhe40, Brd4, Ca2, Capns1, Cbfb, Cct4, Cd164, Cdc16, Cebpb, Chd4, Chmp6, Ckap2, Ckb, Cldn4, Clic4, Clk1, Cnn1, Cnot1, Col4a1, Cox5b, Cox6a1, Cox6c,
Cpe, Cpt1a, Crabp2, Crct1, Crlf3, Cs, Csde1, Csnk1a1, Csrp1, Cstb, Ctsb, Ctsl, Cyb5r3, Cyba, D1Ertd259e, Dbi, Ddit4, Ddx3x, Dmrt1, Dnmt3a, Dpf2, Dppa2, Dsp, Dusp2, Dync1h1,
Dync1i1, Dynlt1a, Ect2, Efna3, Egr1, Egr2, Eif1, Eif3c, Eif3d, Eif3m, Eif4a2, Eif4a3, Eif4ebp1, Epb41l4aos, Eprs1, Etfa, Ezr, F3, Fabp3, Fasn, Fbxo15, Fn1, Foxl1, Frrs1, Fscn1,
Fth1, Ftl1-ps2, G3bp2, Gabarapl1, Gadd45a, Gars1, Glg1, Gltp, Glud1, Gm11847, Gm3724, Gm4983, Gm5643, Gm6570, Gm7334, Gng5, Golga7, Gpi1, Grn, Gsk3a, Gtpbp4, H1f0, H2az1, H3c11, H3f3a,
H3f3b, Hbs1l, Hck, Hdgf, Herpud1, Hgs, Hif1a, Hmgcs1, Hspa8, Hspa9, Hspd1, Hspe1, Htra1, Htt, Huwe1, Id2, Ifi30, Igfbp6, Impact, Isg15, Ivns1abp, Jund, Kif22, Klf2, Klf4,
Kpna2, Krt17, Lin7c, Llgl1, LOC100048884, LOC100503116, Ly6c1, Lypla1, M6pr-ps, Matr3, Mcm5, Mcrip1, Mdh2, Mki67, Morf4l1, Mpdu1, Mrps14, Mrps31, Ms4a1, Mt2, Mthfd2, Myo10, Napsa, Nasp, Ndufa5,
Ndufb11, Ndufb3, Nfyb, Nono, Nppb, Nsa2, Parp1, Pdk3, Pla2g7, Plk2, Polr2a, Ppdpf, Ppia, Ppp1cc, Ppp2r1a, Ppp2r5a, Prc1, Prkar1a, Prpf8, Psmc6, Psmd4, Ptges3, Ptma, Ptms, Ptp4a1,
Ptprn, Ranbp1, Rars1, Rbbp4, Rbbp7, Rest, Retreg1, Retreg2, Rnf149, Rnf181, Rnf26, Rpl10, Rpl12-ps1, Rpl21, Rpl23a, Rpl27a, Rpl3, Rpl7, Rps15a, Rps17, Rps5, Rsrp1, Scd1, Scd2, Scpep1,
Sct, Sema4f, Septin10, Sf3b2, Sfn, Sgk1, Sgpl1, Spp1, Slc20a1, Slc25a39, Slc3a2, Slc4a7, Slc7a5, Smarcc1, Smc2, Smc4, Snrpe, Socs2, Sox2, Sp1, Sp3, Sprr2g, Sprr2j-ps, Sqstm1, Srp14,
St6galnac2, Strn4, Sun2, Surf4, Tagln, Tbrg1, Tfcp2l1, Tgif1, Timm17a, Timp1, Tm7sf3, Tmem131, Tmem37, Tnpo2, Tnpo3, Tob1, Tomm20, Top1, Top2a, Traf2, Txnrd1, Ubc, Uchl1, Uck2, Unc119b,
Upp1, Uqcrc1, Uqcrh, Usf1, Usp48, Usp9x, Utp4, Vasp, Vbp1, Vcl, Vcp, Vps35, Xpo1, Yes1, Ywhab, Ywhaq, Zfp960, Zic3, Zmiz2, Zmynd11

Down-regulated or lower (305):
1810009A15Rik Abcf1 Acta2 Actb Actg1 Actg2 Actn1 Actn4 Adrm1 Aldh7a1 Ankrd10 Ap2a2 Ap2m1 Apex1 Apoe Arf1 Arpc3 Atox1 Atp5f1e Atp5mj Atp5mk Atp6v0c Banf1 Bax Bcap31
Bdnf Bmp4 Bsg Btf3 Bzw2 Calm1 Capn2 Capzb Ccn2 Cct3 Cd81 Cdc123 Cdc20 Cdc37 Cdc42 Cdk4 Cdk9 Cdkn1c Cfl1 Chrac1 Cisd1 Ckap4 Cks1b Clmb Clns1a
Cnn2 Coa3 Cog6 Commd6 Cops9 Coro1c Cox7a2 Cox7b Cpne3 Crtap Csnk1g2 Csrp2 Cst3 Ctsd Dctn3 Dctpp1 Ddah2 Dmtn Dnajc8 Dscaml1 Dstn Dynll1 Eed Eef1a1 Eef1b2
Eef2 Egfl8 Ehmt2 Eif2s3y Emc8 Erdr1x Erh Esd Exosc7 F11r F2rl1 Fgf4 Fkbp4 Gbx2 Gja1 Gjb3 Gjb5 Gldc Glrx3 Gm10221 Gm10845 GM19286 Gnas Grk6 Gsn
Gstt2 Gtf2f2 H2ac6 H2ax Hat1 Higd2a Hint1 Hk1 Hmga2 Hmgb2 Hmgn1 Hnrnpl Hnrnpm Hyal2 Id1 Idh2 Ifitm2 Ipo5 Itgb1 Itm2b Jpt1 Klf5 Krt18 Krt19 Krt8
Lefty1 Lgals1 Llgl2 Lrrc59 Lsm7 Ltb4r1 Ltbp4 Luc7l3 Ly6e Maf1 Mafk Manf Marcksl1 Mbd3 Mfge8 Micos13 Mkrn1 Mprip Mras Mrps18b Mrps24 Msh2 Myadm Myl12a Myl12b
Myo1c Ndufa11 Ndufa7 Ndufa8 Ndufb2 Ndufb6 Ndufb8 Ndufs5 Nedd8 Nfkb1 Nhp2 Nop10 Nr0b1 Nt5dc2 Nutf2 Oaz1-ps Id3 Park7 Pcdha4 Pcolce Pdha1 Pdlim1 Peg3 Pfkl Pfn1
Pgk1 Pgls Phc1 Phf5a Phgdh Phlda2 Phldb2 Pim3 Pip5k1c Pkm Plp2 Pmm1 Pnp Polr2j Pomp Pou5f1 Prdx6 Prkcsh Prmt1 Psma2 Psma4 Psma5 Psma7 Psmb1 Psmb2
Psmb3 Psmb6 Psmb7 Psmd14 Psmd8 Pmp22 Rabac1 Rac1 Rack1 Rad21 Raly Rbm3 Rnaseh2c Rnps1 Rpl10a Rpl13 Rpl13a Rpl22l1 Rpl28 Rpl36 Rpl37 Rpl39l Rpl5 Rps10 Rps12
Rps2 Rps23 Rps25 Rps26 Rps28 Rps3a1 Rps6 Rpsa-ps10 Rraga Rrp1b S100a10 S100a11 Sars1 Sat1 Sbds Sec13 Sec61g Selenoh Senp3 Serf2 Serpinb6a Serpinh1 Sf3b5 Sf3b6 Sgip1
Sidt2 Sinhcaf Slc2a1 Slc7a7 Snrnp25 Snrpd2 Snrpd3 Snrpg Snu13 Snx17 Sox11 Sparc Sprr2i Srm Srrt Sstr3 Stip1 Stmn1 Suclg1 Sugt1 Sumo3 Swi5 Syngr1 Syt8 Tcf15
Tm9sf2 Tmem223 Tmod3 Tmsb10 Tmsb4x Tpi1 Tpm4 Tpt1 Trir Trp53 Tsc22d1 Tspan4 Tuba1a Ubb Ube2r2 Ube2s Uqcr10 Uqcr11 Uqcrq Utf1 Vkorc1 Vps28 Vps29 Wdr1 Wls
Xpo7 Ybx1 Ywhaz Zfp982 Znrf4

Gene list: Srf KO mouse GSE1948 sample 1158
Study: GSE1948
